LJP008 MCF7 24H-PFI-1-10
Homo sapiens, Enrichr library LINCS L1000 Chem Pert

Set type: genes differentially expressed after treatment with a drug or compound
Resource: https://clue.io/

Up-regulated or higher (92):
ABCG1 AKR1C1 ALDH1A2 ALDOC ANXA5 APOE ASMTL BNIP3L CCDC86 CCL5 CCND2 CD55 CD59 CDC42BPA CDKN1C CEMIP2 CES1 CFTR CHST12 CXCL13 CYP1B1 DAB2 DDIT4 DUOX2 EFNB2
ENAH EPHB2 FADS3 FAM50A FUCA1 FZD5 GATA3 GBP1 GDE1 GLRX GNB5 GNS H1-2 H2AC6 H2BC12L H2BC5 HES1 HLA-DQA1 IFI27 IFI6 ISG15 ITGA6 LGALS1 LGALS3 LGMN
LPCAT1 LRP4 LUC7L3 MAF MAMLD1 MAPRE2 ME1 METRN MID1 MIR22HG MME MTSS1 NDNF NEBL NQO1 OLFM4 PALLD PBX3 PBXIP1 PCCA PIK3R3 PRKAR1A PTCH1 RNF114 RPS4Y1
RRAS2 SAT1 SCGB1A1 SMAD3 SNX2 STAT1 STOM STXBP1 TBX3 TCFL5 TNS1 TPM1 TSPAN3 TXNRD1 VCL VNN1 WASHC4

Down-regulated or lower (154):
ADH1B, ANXA1, APOBEC3B, ARHGDIA, ASPM, ATAD2, BACE2, BDH1, BIRC5, C6orf62, CA12, CALML3, CALML5, CAPN1, CAPN3, CCNA2, CCNB1, CCNE2, CD200, CDC20, CDCA4, CDK1, CDKN2C, CENPU, CFB,
CHIC2, CLDN3, CNPY3, COCH, COL1A1, COL6A2, CPE, CRYAB, CSTA, CXCL14, CXCL8, DCK, DCN, DDX39A, DLGAP5, DNAJC9, DSCC1, DTL, ECT2, ESR1, EXPH5, FABP5, FBXO5, FGFBP1, FMOD,
FST, GGH, GINS1, GRB14, GUCY1B1, HLA-DQB1, HMGB2, HMGCS2, HMMR, HOXC10, HSPA2, ICAM3, IER3, IFRD2, IGHM, IGKV4-1, IGLJ3, IL1R2, IL1RN, JADE2, KIF23, KLK10, KLK11, KRT14, KRT15,
KRT16, KRT17, KRT19, KRT23, KRT5, KRT6A, KRT6B, KRT7, KYNU, LTF, LY6D, MAD2L1, MAL, MCM10, MCM5, MELK, MREG, MUC1, MUC16, MUC4, MUC5B, NMU, NR1H2, NREP, NUP62,
PBK, PCLAF, PCNA, PCOLCE, PDLIM1, PIGB, PIMREG, PITX1, PLAT, PLAUR, PLK1, POLE2, PPIF, PRC1, PRSS23, PYCR1, RAB25, RCN3, RFC3, RNF144A, RRM2, S100A14, S100A2, S100A9, SCEL,
SCGB2A2, SERPINA1, SERPINB13, SERPINB2, SERPINF1, SHCBP1, SLC1A3, SORBS3, SPC25, SPDEF, ST14, SUMO3, SUV39H1, TACSTD2, TDO2, TFPI2, TLCD3A, TLE5, TM4SF1, TMPO, TNFAIP6, TOP2A, TPBG, TPX2, TRIP13,
TSPAN8, UBE2C, VCAN, XBP1
